# HOXA11 SIRNA MCF7 HUMAN GSE79586 RNASEQ DOWN

Organism: Homo sapiens
Source: ChEA3 benchmark signatures
Content: genes that go down after a single transcription factor is knocked out, knocked down or overexpressed (GEO study)

Genes (85):
ARF3 CLSTN2 HIPK1 NUCKS1 BCL2 RPL9P8 BASP1 MLEC TMBIM6 MTRNR2L12 ARCN1 MCCC2 EIF3H AHNAK ARL6IP1 CANX HSP90AA1 RPL39 RPL3 PANK3 RPL7 CAMSAP2 CD24 PEBP1 RHOBTB3
TRPS1 MYO1B PLK2 AKAP11 P4HB EPRS1 ARPP19 YWHAZ SEMA3C MAL2 EEIG2 COXFA4 RPS23 GFRA1 MYOF PRKAR1A TBC1D5 RPS6 IQGAP1 BMPR2 EIF3E RPS3A CPNE3 NCOA3 RPLP0
SLC7A2 LRBA PRLR TFRC DSTN PABPC1 SNX6 EEF1A1 SLC22A5 TACC1 EIF4B NSF LAPTM4B MT-ND5 RPS4X THOC7 APBB2 TTC3 RPSA MT-ND4L MTPN FAM234B SRGAP1 ERGIC3 SLC39A1
PTBP3 RPL4 PLBD2 CA12 GNS RPL6 NPNT CSDE1 COPG1 WASF2
